Organism: Homo sapiens
Source: Enrichr library LINCS L1000 Chem Pert
Set type: genes differentially expressed after treatment with a drug or compound
Resource: https://clue.io/

Up-regulated or higher (62):
ABHD4, ALOX5, AMIGO2, ATF3, BHLHE40, BTG2, C3, C7, CCL20, CCNL1, CHI3L1, CILP, COL5A1, CPM, CYP1B1, DDIT4, DEPP1, DHRS2, DLK1, EGR1, EPCAM, FASN, FOXO1, G0S2, GABRP,
GADD45B, GCLC, H2AC6, H2BC5, HES1, HMGCR, HMGCS1, IGF1R, INSIG1, KHDC4, LAMB1, LAMB3, LGR5, LOC100506168, LPL, LTF, MMP7, MMP9, NEAT1, NEU1, NFKBIA, NR4A1, OGT, PCCA, PCDH9,
RSRP1, SAT1, SCD, SCYL3, SERPINA1, SFRP4, SLIT2, SLPI, STX1A, TIPARP, TSC22D3, VEGFA

Down-regulated or lower (37):
- TNFSF10 (TNF superfamily member 10)
- TYRP1 (tyrosinase related protein 1)
- CDK2AP1 (cyclin dependent kinase 2 associated protein 1)
- CEACAM1 (CEA cell adhesion molecule 1)
- KRT6B (keratin 6B)
- CEBPA (CCAAT enhancer binding protein alpha)
- RXYLT1 (ribitol xylosyltransferase 1)
- SLC4A4 (solute carrier family 4 member 4)
- FABP5 (fatty acid binding protein 5)
- MYCN (MYCN proto-oncogene, bHLH transcription factor)
- SERPINB3 (serpin family B member 3)
- AHR (aryl hydrocarbon receptor)
- CDC25A (cell division cycle 25A)
- NT5E (5'-nucleotidase ecto)
- SPRR1A (small proline rich protein 1A)
- SHB (SH2 domain containing adaptor protein B)
- C6orf62 (chromosome 6 open reading frame 62)
- ADIRF (adipogenesis regulatory factor)
- CD36 (CD36 molecule (CD36 blood group))
- PXDC1 (PX domain containing 1)
- MT2A (metallothionein 2A)
- LXN (latexin)
- HOXA10 (homeobox A10)
- SNAP25 (synaptosome associated protein 25)
- DYNLT3 (dynein light chain Tctex-type 3)
- CA2 (carbonic anhydrase 2)
- PDHX (pyruvate dehydrogenase complex component X)
- SACS (sacsin molecular chaperone)
- PPP1R3C (protein phosphatase 1 regulatory subunit 3C)
- IFIT1 (interferon induced protein with tetratricopeptide repeats 1)
- PI3 (peptidase inhibitor 3)
- SPRR1B (small proline rich protein 1B)
- CCNE2 (cyclin E2)
- CA1 (carbonic anhydrase 1)
- LMO2 (LIM domain only 2)
- FGFR3 (fibroblast growth factor receptor 3)
- TRIM22 (tripartite motif containing 22)

Gene list: LJP006 MCF7 3H-JW-7-24-1-10
